Organism: Homo sapiens
Source: Enrichr library HDSigDB Human 2021
Set type: gene signatures collected for Huntington's disease research
Resource: https://www.hdinhd.org/

Genes (600):
ABI1 ABI3 ABI3BP ACAT2 ACOT1 ACOT2 ACSL3 ACSS3 ACTN1 ACTN2 ACVR1C ACY1 ADAMTS20 ADAMTSL3 ADCY5 ADGB ADORA1 ADORA2A ADRA1B ADRA2C AEBP1 AGAP2 AGO4 AGPAT4 AGPAT5
AGT AHCYL1 AK1 AK9 ALDH1A1 ANKRD34B ANKRD40 ANKS1B ANO3 AP3S1 APH1A AQP4 ARAP2 ARHGEF2 ARL3 ARL6 ARMC3 ARPP19 ARPP21 ARSG ASB2 ASIC1 ASPA ASPG ASPNAT
ATP2A2 ATP2B1 ATP2B2 BACE2 BAIAP2 BAX BBLN BBOX1 BCL11B BCL2L1 BDH1 BET1 BIN1 BMP6 BRD3OS CA11 CA12 CA14 CABLES1 CABP1 CACNB3 CACNG6 CALML4 CALU CAMK1G
CAMK2B CAMK2N1 CAMKK2 CAPN2 CAPSL CARD10 CAT CCDC12 CCDC157 CCDC3 CCNG1 CD38 CD4 CD81 CD82 CD9 CDC42EP2 CDH22 CDK19 CDKN1A CEBPA CEP41 CEROX1 CERS1 CERS2
CETN4P CFAP144 CFAP144P1 CFAP161 CFAP91 CGNL1 CHCHD3 CHGA CHI3L1 CHPT1 CHRM4 CHST11 CIBAR2 CLDN11 CLIP4 CLSPN CMTM5 CNMD CNP CNR1 COCH COL6A3 COQ8B COTL1 COX6B2
CRIP2 CRIPT CROCC CRTAC1 CRYAB CTSD CTSH CTSO CTXN1 CX3CL1 CXXC5 CYP20A1 CYP26B1 CYP2J2 CYP46A1 CYP51A1 DALRD3 DAW1 DBNDD2 DDO DDR1 DENND5A DESI1 DEXI DHRS1
DLGAP3 DMKN DNAJB13 DNAJB2 DNALI1 DOCK5 DOK5 DOK7 DRC7 DRC9 DRD1 DTX1 DTX4 EDNRB EFNB3 EGLN1 EGR3 EI24 ELOF1 EMILIN2 EML1 EMP2 ENHO ENPP2 EPHX1
EPPK1 ERBB3 ERF ERH ERMN ETNPPL ETV4 EVI2A FA2H FADS1 FADS2 FAM162A FAM163B FAM167A FAM174A FAM20A FAM43A FAM81A FBXL16 FGD3 FGF7 FIBCD1 FKBP2 FMNL1 FOXJ1
FRMD8 FRMD8P1 FXYD1 FZD10 GALNT1 GALNT18 GAS2L1 GAS6 GATAD1 GATM GBX1 GFAP GFOD1 GJA1 GJB1 GJC3 GLIPR2 GNA13 GPD1 GPR12 GPR139 GPR26 GPR37 GPR83 GPR88
GPRC5B GPRIN3 GPX3 GRIN2C GRM1 GSG1L GSN GSTM1 GSTM2 GSTM5 HACD2 HAPLN2 HDAC5 HDC HEY1 HEYL HIPK4 HMGCS1 HMGN5 HNRNPH3 HOMER1 HPCA HRAS HRH3 HRK
HS3ST2 HSP90B1 HSP90B2P HSPB8 ID1 ID2 IDH1 IER5 IER5L IFRD1 IGFBP4 IGSF1 IGSF9 IL17RC IL1RAP INHBA INPP5J INSYN1 IQUB IRAK2 ISM1 ITGA5 ITGB4 ITIH3 ITPK1
ITPKB IVNS1ABP JAG1 JCAD JUN JUND KANK4 KAZN KCNAB1 KCNC2 KCNC4 KCNE5 KCNG4 KCNH4 KCNIP3 KCNJ10 KCNJ16 KCNK13 KCNN1 KIAA0232 KIF13B KIF6 KIFC3 KIT KLF10
KLF9 KLHL2 KLK6 KRT10 KRT9 KYAT3 LBH LBP LCAT LDLRAD4 LGI3 LGI4 LHFPL6 LIMS2 LIN7B LINGO3 LMO2 LPAR1 LPCAT3 LPCAT4 LPIN3 LRIG1 LRP2 LRRC10B LRRC23
LRRC34 LRRC61 LXN LYNX1 LYNX1-SLURP2 MAFA MAG MAL MANEA MAP6D1 MAPK8IP1 MBP MEIG1 MELTF MFSD2A MMP2 MOG MSANTD3-TMEFF1 MXRA7 MYH7 MYL12A MYL12B MYO3B N4BP3 NCLN
NDRG1 NDRG2 NDUFA1 NEAT1 NEFH NEFM NETO2 NF2 NKX6-2 NPAS2 NPR3 NPTX1 NREP NTAQ1 NUDT4 ODC1 OLIG1 OPALIN P2RY2 PADI2 PAPPA PAPSS2 PAQR4 PAQR6 PBX4
PCDH7 PCSK6 PDE10A PDE7B PDGFD PDXK PENK PEX5L PFKFB3 PGPEP1 PHACTR1 PHKA1 PHYHIP PIGC PKIG PLA2G7 PLCB1 PLD3 PLEKHA2 PLK5 PLLP PLOD1 PLP1 PLS1 PLTP
PM20D1 PMEPA1 PMP22 PMVK PNPLA7 PPIL6 PPP1CB PPP1R16B PPP1R1A PPP1R1B PPP1R9B PPP2R2C PPP3CA PRKAG2 PRKCB PROS1 PRPS2 PRR18 PRRT3 PTGDS PTHLH PTMA PTP4A2 PTPN5 PVALB
RAB11FIP4 RAB15 RALA RAPGEFL1 RARRES2 RASA3 RASD2 RASGEF1A RASGEF1B RASGRP2 RASL10B RASSF4 RCOR2 RDH5 RENBP RGS14 RGS4 RGS9 RHBDL3 RHOB RIDA RIN1 RIN2 RND2 RNF227
RNFT1 RPS6KA5 RRAS RSPH1 RSPH10B RSPH10B2 RTKN RTL5 RXFP2 RYR1 S1PR5 SAMD1 SBSN SCARB2 SCD SCLY SCN1B SCN4B SCN7A SCRG1 SDC4 SDF2L1 SEC14L2 SEC61A1 SEC62
SEL1L3 SEMA3C SEMA3E SEMA7A SEPTIN4 SEPTIN5 SERF2 SFRP5 SGK2 SGPP2 SHC4 SHH SKIL SLC12A2 SLC12A4 SLC14A1 SLC20A1 SLC25A21 SLC2A1 SLC35D1 SLC35D3 SLC38A10 SLC38A2 SLC39A8 SLC43A3
SLC44A1 SLC5A11 SLC6A11 SLC6A19 SLC6A8 SLC6A9 SLC8A2 SLCO1A2 SMAD7 SMIM3 SMIM30 SMO SMOX SMPD3 SP7 SPAG8 SPARC SPARCL1 SPIRE1 SPSB1 SQLE SRL STAC2 STARD10 STEAP3
STK32C STMN4 STRN SULF2 SYNDIG1L SYT12 SYT2 TAFA5 TAGLN TBC1D12 TCP11 TEKT1 TESC TESK2 TEX264 TF TH THBS4 TLCD1 TMEFF1 TMEM121B TMEM125 TMEM135 TMEM178A TMEM229B
TMEM231 TMEM232 TMEM278 TMEM47 TMEM63A TMEM86A TMEM98 TMOD1 TNFAIP6 TOM1L1 TOMM6 TOR3A TP73 TPM1 TPPP TPPP3 TPRKB TPRN TRH TSPAN12 TSPAN2 TTC12 TTLL9 TTYH2 TUBA4A
TUBB2A TUBB4B TXNIP UBE2QL1 UBTD1 UBTF UBXN10 UCK2 UCMA UFSP1 UGT8 UNC5B USF2 VAMP1 VEGFA VIP VSTM4 VWA1 WASF3 WWTR1 ZBTB16 ZDHHC14 ZDHHC22 ZFP36L2 ZFYVE28

Gene set: Genes Down-Regulated In The Astrocytes Of R6/2 Mice Vs WT At 1 Month Old GSE124846
Study: GSE124846
